# CPC012 VCAP 6H-1483-0018-10.0

Organism: Homo sapiens
Source: Enrichr library LINCS L1000 Chem Pert
Set type: genes differentially expressed after treatment with a drug or compound
Resource: https://clue.io/

Up-regulated or higher (66):
DNAH6 CYLD PCGF2 ZNF586 CA12 BATF HSP90B1 DPM2 SYNGR3 ADH5 CALML4 MAGEB2 CREBBP SUB1 GLP2R WDR26 BSPRY CBFA2T2 DPM3 CNTN2 CD81 DICER1 FBXL6 ABL1 REG1CP
EGFR MAP3K7 APOO SORBS3 UBE3B EP300 NAXD FOXC2 EML3 PTK2B HEG1 AK2 DBH HIGD1B CRY2 DNAAF2 GATD3 HSPH1 HFE LINC00588 CENPC SIRT3 GCFC2 ATXN7L1 DERA
C1orf54 NOTCH1 HNF4G APOE IGHM KLHL21 TLCD3A ITPR1 MELK PSMA2 LAP3 ANXA11 NREP DLAT COPZ2 HDGFL3

Down-regulated or lower (22):
ACO2 AGRN AKAP13 ARHGAP25 ART3 ATXN2L CAPG CCDC7 CTNNAL1 EBLN2 FAM153A ITGB4 KAZALD1 KDR KLHL9 LILRA5 NPAT PLEKHH3 PPP1R13L PRODH TFEB WASHC3
